Organism: Rattus norvegicus
Source: Enrichr library DrugMatrix
Set type: genes differentially expressed in rat or human cells and tissues after a compound
Resource: https://ntp.niehs.nih.gov/drugmatrix/

Up-regulated or higher (309):
Manf, Hadhb, Pip5k1c, Katnbl1, Gpha2, Cpn1, Perp, SULT1C1, Myo9a, Clic2, Aanat, Tnfrsf11b, Upb1, Mrpl43, Cp, Bsg, Sdc2, Pabir1, Nupr1, Rps6, Rps20, C9h2orf69, Mag, Tmem14c, Lcn2,
C3, Cisd3, F10, A2m, Arf5, Cyp17a1, Prkar2a, Abca8a, Anapc2, Pgls, Tnfsf12, Slc7a12, Ppm1f, Tnfrsf9, S100b, Myd88, Ccng1, Ibsp, Arrdc1, Plxna3, Tln2, Gabarap, Sert1, Cyp1b1, Rnf8,
Gatad2b, Canx, Trappc6a, Emc3, Fkbp11, Zfp536, Acbd3, Stard10, Ehhadh, Lbp, Cpb2, Plg, Slc22a7, Pcsk6, Tat, Mfsd2a, Nradd, Tm4sf4, Vps33b, Tmed9, Cyp1a1, Cd302, Gda, Ninj1, Adora1, Prpsap2,
Chpt1, Asgr1, Mfge8, Unc5a, Alb, Chrna1, Hp, Sh2b1, Rnd2, Fuca1, Etf1, Mrps5, Tjap1, Dohh, Nedd4, Gdf15, Fbp1, Adra1d, Pdia5, Capn9, Rpl18, C1qa, Rpl23, Rpl10, C1s,
Ndufs2, Rrp7a, Hsd17b6, Shmt2, Proc, Atp5mc2, Slc7a7, Vtn, Leng9, Tpsb2, Pcolce, Asic3, Cfl1, Zranb3, Pdia4, Plau, Serpina11, Serping1, Gldc, P2rx2, Herpud1, Sult1a1, Alox15, Tfrc, C9,
Mbd3, Sod2, Ube2b, Prxl2b, Slurp1, Fcgrt, Spon2, Adra1b, Pilrb2l2, Lamtor2, Asic4, Grm7, Arhgap8, Ypel3, Lamtor1, Zfp787, Pck1, Lrg1, Urah, Clu, Rpl10a, Mbl1, S100a9, Pgam1, Orm1,
Rps15, Mat1a, Vps51, Lamp2, Fgb, Igfbp2, Zeb1, Smtn, Isg20l1, Cd63, Pkd2, Rpl29, Trnt1, Fth1, Nme2, Capn15, Col18a1, Odc1, Stat3, Hpn, Tacr1, Ap2m1, Slc27a2, Rps3a, Rpl6,
Rpl39, Rbm25l1, Nipsnap3a, Prelid1, Slc6a18, F5, Lurap1l, Rps10, Dnajc3, Rps19, Pla1a, Copb2, Acox2, Ube2g2, Uox, C2, Sec22b, Smpd1, Tmem176a, Rai14, Rdh5, Cpt1a, Mgat1, Sds, Cfi,
Apoa1, Gorasp1, Mgat3, Kcna2, Hspa8, Cdc45, B3gnt7, Nrbp2, Aif1, Fh, Emc6, Tp53, Nipsnap1, RT1-Da, Retreg1, Btg2, P4hb, Rab17, Eci3, Ccl6, Furin, Pcsk7, Plac8, Slc17a5, Isyna1,
Oxa1l, Hmgcr, Nherf1, Banf1, RGD1561181, Slc22a18, Amacr, Ywhag, Asgr2, Rpsa, Acta2, Taldo1, Usp2, Ndufa3, Lyve1, Adam10, Ccr5, C8b, Plxnb1, C1qc, Slk, C1qbp, Lgals3, Eef1b2, Mapk14,
Aard, Srm, Itih3, Tyrobp, Hrg, C1qb, Acaa1b, Hspb3, Col4a1, Pigu, Vnn1, Abtb2, Lage3, Ghdc, Rps5, Pgap6, Lrpprc, Hmox1, Cd74, Stap2, Pcmtd2, Eif4ebp1, Serpina10, Dcn, Lsr,
Serpina3n, Serpina3m, Pkn3, Smim14, Npc2, Rhoc, Smad5, Sars1, Kmt2b, Rack1, Setd1a, Agt, Itih4, Maml2, Fabp7, C4bpb, Zp3, Slc14a2, Tpt1, Slpi, Klkb1, Ppif, Ctss, Ctsl, Ptpn7,
Cuta, Glmp, Xirp1, Dusp2, C4bpa, Grn, Sdf2l1, Decr1

Down-regulated or lower (291):
Aadac Abat Abcb11 Abcc2 Abi1 Acadm Acly Acox1 Acsl1 Acsl4 Acss2 Adh1c Adi1 Adora3 Adss2 Adtrp Ahcy Akr1c14 Akr1d1 Akr7a3 Alad Alas2 Alcam Aldh3a2 Ammecr1l
Ang Ankrd13c Anxa1 Aox1 Apcs Apoa2 Apoa5 Apoc1 Arhgef19 Atp5f1a Atp5f1c Atp5mc3 Atp5po Avpr1a Baat Babam2 Bcap31 Bckdhb Bkgd Btf3 C18h18orf32 Ca3 Calm2 Cd14 Cdc42
Cdc50a Cdh1 Cdo1 Cela1 Cept1 Ces1c Ces1e Chmp5 Cib2 Cideb Clpx Cmbl Comt Cox7b Cpa1 Cpq Creg1 Crem Csad Csrp1 Cth Ctsc Ctsf Cul3 Cxcl12
Cyb5a Cyp1a2 Cyp2a2 Cyp2c11 Cyp2c22 Cyp2c6 Cyp2e1 Cyp2f4 Cyp3a18 Cyp3a23-3a1 Cyp4f6 Cyp51 Ddc Dgat2 Dhtkd1 Diaph1 Dio1 Dmgdh Dpp4 Dpys Dynlt3 Ei24 Eif5 Enpep Enpp3
Ephx1 Erlin1 Esd Ethe1 Fabp1 Fads1 Fads2 Fasn Fbxo9 Fetub Fmo1 Fmo3 Ftcd G0s2 G6pc1 Gamt Gbe1 Gc Gcgr Gckr Gclc Gclm Gjb1 Glod5 Glul
Gnmt Gnpnat1 Gsta2 Gstm1 Gsta3 Gstt3 Hacd2 Hacl1 Hadh Hao2 Hmga2 Hmgn1 Hnrnpm Hsd17b2 Hspe1 Idi1 Inhbe Insig2 Isca2 Kank1 Pnp Kynu Lcat Ldhal1 Lgals8 Lhpp
Lipc LOC120101643 Lypla1 Macrod1 Maob Map2k5 Marchf6 Mcee Me1 Mgat4b Mgst1 Mif Mpc1 Mrfap1 Mrpl15 Mrpl16 Mrpl28 Mrps33 Msl2 Msmo1 Mvd Ndufa5 Nfe2l2 Nfib Nlgn2
Nme3 Nr1h4 Nrep Nsdhl Nt5e Osgin1 Otc Pah Park7 Pcbp1 Pccb Pdcd2 Pdcd6ip Pdia3 Pebp1 Pecr Pet100 Pgk1 Pgrmc1 Pgrmc2 Phb2 Pigr Pitpnb Plaat3 Plpp3
Pmpca Pmvk Pon1 Pon2 Popdc2 Ppa1 Prg2 Prlr Prodh2 Prph Psma5 Psmb4 Psmb7 Pts Pxmp2 Rab29 Rarres2 Rbbp7 Rbis Rbp1 Rcbtb2 Retsat RGD1564906 RGD1565157 Rida
Rnase4 Rpl12 Rpl32 Rps17 Rps8 Sc5d Sccpdh Sdhb Sec11a Secisbp2l Selenof Selenop Selenow Serf2 Serp1 Serpina3c Serpind1 Slc10a1 Slc22a1 Slc39a8 Slc6a13 Slc7a9 Slco1a1 Slco2b1 Snw1
Sod1 Spcs3 Spp2 Srd5a1 Srsf5 St3gal6 Stac3 Stmn1 Suclg1 Sult2a1 Swi5 Sypl1 Tars1 Tbca Tbce Tcp1 Tent2 Tgoln2 Timm10 Tmed7 Tmem256 Tsen34 Tsku Tst Tubb4b
Txn1 Ubl3 Ugdh Ugp2 Ugt2b15 Uqcrh Urod Use1 Uso1 Vdac3 Vegfa Vkorc1 Xpo7 Zfand6 Zfp36l1

Set: Ibuprofen-263 mg/kg in Corn Oil-Rat-Liver-5d
